# Mrtf Activates Tead-Yap Target GSE89182 5

Organism: Homo sapiens
Source: Enrichr library RNAseq Automatic GEO Signatures Human
Set type: genes differentially expressed between conditions of a GEO RNA-seq study

Up-regulated or higher (250):
SCEL, DDX11L1, SPTBN2, PRR15L, HES2, BICDL2, SULT2B1, TMPRSS11E, TCN1, KCNG1, TYMP, CD86, LTBP4, MROH6, EMP1, MGST1, RP11-48O20.5, KLK7, CAD, DYNLT4, ELOVL6, SAT1, PLA2G4F, EPS8L1, CASP4,
NET1, NCK1, TLR1, MTHFD2L, SERPINB7, PC, CSK, NWD2, BTBD19, AC112229.1, TNNI2, KLK9, CDR2L, MST1R, SRPX2, ACTL8, MMP28, EIF4EBP3, F5, KRT23, CPNE7, AP003419.11, ADAM15, ROBO1, PGLYRP4,
A2ML1, PTPRU, MAOA, RTN4RL1, S100A9, RARG, OSBP2, SDCBP2, P2RY6, DLK2, SYT8, CD82, TFCP2L1, ALOX15B, RP1-172H20.4, MARCO, ERBB3, KLK13, STEAP4, RAPGEFL1, SLC1A3, CKMT1A, CCT7P1, PCDH1, PSMB10,
NFIA, TRERF1, CLCA2, RNASE7, CDC42EP2, PSCA, KCNN4, PRRX2, SERPINB3, CDC42EP1, DENND2C, ANGPTL4, RDH13, LIPH, INPP5D, SLPI, IFITM10, MUC16, CAMK2N1, GUCY1A1, MYC, ABCC2, OCLN, ITPR3, SYTL1,
MMP7, SMAGP, MLPH, S100A8, SERPINB2, GPR87, METRN, ANKRD35, IRX3, KLK6, PGLYRP3, KAZN, SLC37A2, RAP2B, GRHL1, TLCD1, PPFIBP2, CLMN, KRT78, SIRPB2, MT1X, CYB561D2, EPB41L4B, SAA2-SAA4, STAT5A,
PAK6, S100A6, PTAFR, RP11-1223D19.6, ALDH1A3, IL1RN, ADGRF4, KRT10, KRT223P, IQANK1, CARD6, IVL, PROM2, ADIRF, FDXR, ELF3, TGM1, ELMO3, CTC-518B2.8, ASS1, C1orf74, FUT3, GAS2L2, FAT2, RARRES1,
ARHGEF4, SERPINB13, RP11-12A20.4, LMO7, RHOV, TMEM79, NIPAL1, RAET1G, DTX4, MT2A, GJB5, CHI3L2, CEACAM6, DDI2, MT1E, PLA2G2F, HCAR2, S100A14, GLUL, PLEKHA6, CARD17P, SAA2, CES2, UPK3BL1, SAA1,
SLC43A2, SLC4A11, AC007325.2, APOBEC3A, NBEAL2, RIN1, KRT15, RAB27B, AC027682.1, HDHD3, ST6GAL1, IL18, KLK10, ASAP3, CSTA, RP11-745O10.4, MOCOS, EHF, ANXA1, VSTM2L, SERPINB4, IGSF9, VDR, PTGES, RAET1E,
PNLIPRP3, CASP1, MALL, PLB1, NOTCH1, ITGB7, TINCR, SLC16A5, S100A1, ISG20, BBOX1, LIPK, TLR6, SP6, IL20RB, PRXL2A, FUT2, SMARCD2, SHC1, LURAP1L, OLFML3, MKNK2, LYPD3, PLK3, TICAM1,
NECTIN4, GDPD3, CYSRT1, DAPK1, GP6, AC096579.13, SRD5A1, RAB4B-EGLN2, TRAF3IP3, ITPKC, MAPK15, CALML5, ABCA12, RP11-438J1.1, GPR137, ADGRF1, CD68, PLEKHN1, OSBPL5, ABLIM3, PLCD1, EPHB3, ANPEP, COL4A6, CLDN1

Down-regulated or lower (250):
CCDC190 CHSY3 PPFIA4 KEL PTGS1 INMT TGFB2 GKN2 DUSP5 TLCD4 LTBP1 PCSK7 NR2F2 RP11-766F14.2 DEFB103A MSRB3 ACVR1 COL3A1 GIPC3 PLXNA4 RUNDC1 EEF1GP5 MEGF11 ST6GALNAC3 CHRM3
CCSAP GARIN1B TMOD1 PTPRN ITGB3 COL15A1 ARHGAP6 ACTC1 CDH13 VLDLR IMPDH1P10 HMCN1 PRKACB DNAJC6 ADM HEPH CFL2 OR52K3P ACTG2 FGF1 CLU CYFIP2 SYNPO2 CCDC126 AOPEP
KLHL23 GLYATL1 HSPB3 SMAD7 SLC25A4 IDH2 PDGFB ENO2 DDAH1 IL20 EGF FAM124A CEP164P1 SERTAD4 VIM ECM2 HSPA2 ELOVL7 CAMSAP2 GRIP2 TMEM37 NPPB GCNT4 CHI3L1 JAG1
FBN2 ACTBP6 CAVIN2 SGMS1 VIL1 KLHL30 CSN1S1 GPRC6A GATM ATXN1 GPC3 EDN1 PALMD RTL3 PDE1B OACYLP NCKAP1L TSPAN8 MRTFB DENND2B PID1 RUSC2 SLC6A6 KCTD12 STC2
RP11-336N8.4 CRIM1 RPS6KA3 INSL4 DIXDC1 TNIK C11orf98P1 SEMA5A HSPA13 CDH5 GMNC TRIM45 SPOP FAM13C GUCY1A2 SELPLG SH3D19 AP000304.12 MYL7 RAB9B TNMD SORBS1 CDH2 ITGA1 OLAH
ANKRD34B ENAH DNAH12 DIRC3 PLCB4 TPD52 FRY FRMD7 TLR4 ADD2 IGFBP7 PTPN5 KRT25 HRCT1 DIAPH3 PCSK5 FHL1 TLN2 IL31RA SRGN IGF1 RAB23 PPP1R3B ATP1B1 CCN3
GNAO1 CALB2 FNIP2 MYO1A ARID5B SGK1 ITGA5 ALPK2 GLYATL1P1 ACTA2 ELOVL2 PRSS23 REEP1 LSM11 RNF168 PRR5L RUBCNL TLR2 NFRKB PFKFB3 PTGER4 CCN1 PDCD1LG2 MATN3 UGT2A2
RPE65 CSPG4 MYLK SLC6A2 PRUNE2 IL13RA1 RGS18 TWSG1 FRG2B COL8A1 GPR183 HTR2C FZD5 TLL1 HSD17B6 ALPL PDGFC INTS9 PCDHA12 LMOD1 NEXN MAGI1 CCN2 NRG1 DEFB103B
ANKRD1 HEG1 MAT1A F13A1 SAMD4A SH3BGRL2 NT5E GBP1 GSN IGFBP5 IGSF21 DISC1 DNASE1L3 KRT80 SEL1L3 SLC1A4 GBE1 TBX22 ULBP2 TMEM106A RP11-740C1.2 NIPSNAP2 SDC2 NREP CLSTN2
COL12A1 BMP2 POPDC1 PLN HACD1 RP13-128O4.3 FAXDC2 FERMT2 BDNF LRRC49 VTCN1 PCDH7 OR7E19P MCAM SCHIP1 EEF1DP3 THRB DIPK1C AMPH NUAK1 GALNT10 PAG1 CALD1 AC011043.1 TMCC2

Study: GSE89182
